# BRD-A28422330_4-[5-(4-methoxyphenyl)-3-phenyl-4,5-dihydro-1H-pyrazol-1-yl]benzenesulfonamide_A375_24.0_h_10.0_um

Organism: Homo sapiens
Source: Harmonizome dataset LINCS L1000 CMAP Signatures of Differentially Expressed Genes for Small Molecules
Set type: small molecule perturbation
Association: gene-small molecule associations by differential expression of gene following small molecule perturbation
Measurement: gene expression by L1000 assay

Increased expression (42):
1060P11.3, ANO1, ARPP19, ASNS, ATF3, CARS1, CD9, CHAC1, CTH, CXCL8, DDIT3, DNAJB9, ENO2, FLG, G0S2, H1-0, HERPUD1, HMOX1, HOPX, ID4, IGFBP3, IGFBP5, KLK10, KLK11, LIF,
LMO4, MAGEA6, NEAT1, NIBAN1, NUPR1, PCK2, PHYH, PPARD, PSAT1, RAB25, S100A14, SERPINB2, SHMT2, SLC7A11, STC2, VEGFA, XBP1

Decreased expression (36):
ACTA2, ANPEP, ARNT2, BAX, CD320, CD40, CDKN1C, COCH, COL4A1, CSGALNACT1, CYFIP2, DCN, FGFR3, FNBP1, GOLGA8H, IFITM1, IFITM2, IFITM3, IL27RA, LPAR6, NID1, OLFM1, PBX3, PVALB, RELN,
SEMA3C, SLC12A2, SORL1, SRGN, STOM, TGFB1, TGFBR2, TMT1A, TXNIP, XIST, ZIC1
